# pivmecillinam-2973

Organism: Homo sapiens
Source: Harmonizome dataset CMAP Signatures of Differentially Expressed Genes for Small Molecules
Set type: small molecule perturbation
Association: gene-small molecule associations by differential expression of gene following small molecule perturbation
Measurement: gene expression by microarray

Increased expression (96):
ABCA2 ADGRB1 AFDN AIF1 APLP2 APPBP2 ARSB ATG10 ATP1B1 BET1L C11orf16 CACNB2 CDC25C CDKL1 CEACAM6 CNOT2 CORT CRAT CT62 CYP2A6 DDX3Y DEF8 DGCR11 DGKG EPHB6
ESRRA FLJ11292 FLRT1 FMO6P FRS2 GGA3 GIPC1 GIT1 GNAT2 H3C8 ICOSLG IFT38 IGHM IL11 INO80B IQSEC2 KIF17 KLHL22 KLHL28 KMT5A MAGI2 MDM2 MMP25 MTCL2 MYL11
MYOZ3 NUDT18 OLFML2A OSGIN2 PLEKHF1 PLS3 POLR2L PRB1 PRKCQ PTAFR PTPN11 PYGB RASGRP2 RBFOX2 RELN RHOD RNF122 RPL13P5 RUSF1 SETD2 SFI1 SIGLEC7 SLAMF8 SLC24A1 SLC5A5
SLCO4C1 SPAG8 SPRR1A SRPK2 STK38 STXBP6 SYMPK TAPT1 THBS1 TRIM15 TTLL5 UCN UMPS VPS13B WDR25 WFDC2 ZBTB7A ZFYVE9 ZNF276 ZNF34 ZNF639

Decreased expression (99):
- ABCB4 (ATP binding cassette subfamily B member 4)
- ACP3 (acid phosphatase 3)
- APBB3 (amyloid beta precursor protein binding family B member 3)
- ARMC6 (armadillo repeat containing 6)
- ARRB1 (arrestin beta 1)
- BHLHE41 (basic helix-loop-helix family member e41)
- BLVRB (biliverdin reductase B)
- C1orf21 (chromosome 1 open reading frame 21)
- C22orf46P (chromosome 22 open reading frame 46, pseudogene)
- CA5BP1 (carbonic anhydrase 5B pseudogene 1)
- CCDC88C (coiled-coil and HOOK domain protein 88C)
- CD69 (CD69 molecule)
- CD9 (CD9 molecule)
- CGREF1 (cell growth regulator with EF-hand domain 1)
- CHKB (choline kinase beta)
- CHRNA5 (cholinergic receptor nicotinic alpha 5 subunit)
- CISH (cytokine inducible SH2 containing protein)
- COL15A1 (collagen type XV alpha 1 chain)
- DGAT1 (diacylglycerol O-acyltransferase 1)
- DHRS3 (dehydrogenase/reductase 3)
- DKK2 (dickkopf Wnt signaling pathway inhibitor 2)
- DYNC2H1 (dynein cytoplasmic 2 heavy chain 1)
- DZANK1 (double zinc ribbon and ankyrin repeat domains 1)
- ENPP2 (ectonucleotide pyrophosphatase/phosphodiesterase 2)
- EPHX1 (epoxide hydrolase 1)
- FAM184A (family with sequence similarity 184 member A)
- FCGR1A (Fc gamma receptor Ia)
- FGL2 (fibrinogen like 2)
- FHL3 (four and a half LIM domains 3)
- FKBP9 (FKBP prolyl isomerase 9)
- GALNT12 (polypeptide N-acetylgalactosaminyltransferase 12)
- GEM (GTP binding protein overexpressed in skeletal muscle)
- GID4 (GID complex subunit 4 homolog)
- GJA1 (gap junction protein alpha 1)
- GNA12 (G protein subunit alpha 12)
- GNG7 (G protein subunit gamma 7)
- GTF2IRD1 (GTF2I repeat domain containing 1)
- H1-4 (H1.4 linker histone, cluster member)
- H2AC14 (H2A clustered histone 14)
- H2AC25 (H2A clustered histone 25)
- HP (haptoglobin)
- IER3 (immediate early response 3)
- IFI30 (IFI30 lysosomal thiol reductase)
- IFNA14 (interferon alpha 14)
- IL24 (interleukin 24)
- INPP4B (inositol polyphosphate-4-phosphatase type II B)
- IRX5 (iroquois homeobox 5)
- ITPRID2 (ITPR interacting domain containing 2)
- KIAA0319L (KIAA0319 like)
- KIF13B (kinesin family member 13B)
- KLHL26 (kelch like family member 26)
- KPTN (kaptin, actin binding protein)
- LAIR2 (leukocyte associated immunoglobulin like receptor 2)
- LNPEP (leucyl and cystinyl aminopeptidase)
- LPAR6 (lysophosphatidic acid receptor 6)
- MAGED1 (MAGE family member D1)
- MANSC1 (MANSC domain containing 1)
- MBTPS2 (membrane bound transcription factor peptidase, site 2)
- MST1 (macrophage stimulating 1)
- MVD (mevalonate diphosphate decarboxylase)
- MX1 (MX dynamin like GTPase 1)
- MYL5 (myosin light chain 5)
- MYO1E (myosin IE)
- NEAT1 (nuclear paraspeckle assembly transcript 1)
- NFKBIL1 (NFKB inhibitor like 1)
- NPIPB3 (nuclear pore complex interacting protein family member B3)
- NT5M (5',3'-nucleotidase, mitochondrial)
- OPA3 (outer mitochondrial membrane lipid metabolism regulator OPA3)
- PGM1 (phosphoglucomutase 1)
- PKIG (cAMP-dependent protein kinase inhibitor gamma)
- POMZP3 (POM121 and ZP3 fusion)
- POR (cytochrome p450 oxidoreductase)
- RETN (resistin)
- RGS13 (regulator of G protein signaling 13)
- RIN1 (Ras and Rab interactor 1)
- SFXN1 (sideroflexin 1)
- SIL1 (SIL1 nucleotide exchange factor)
- SLC12A9 (solute carrier family 12 member 9)
- SLC2A6 (solute carrier family 2 member 6)
- SLC3A1 (solute carrier family 3 member 1)
- SPP1 (secreted phosphoprotein 1)
- STEEP1 (STING1 ER exit protein 1)
- THRAP3 (thyroid hormone receptor associated protein 3)
- TLR6 (toll like receptor 6)
- TMEM140 (transmembrane protein 140)
- TMEM158 (transmembrane protein 158)
- TMEM39B (transmembrane protein 39B)
- TNFRSF10D (TNF receptor superfamily member 10d)
- TRIM25 (tripartite motif containing 25)
- TRIM36 (tripartite motif containing 36)
- TSPYL2 (TSPY like 2)
- TUBA3D (tubulin alpha 3d)
- ULK1 (unc-51 like autophagy activating kinase 1)
- XKR8 (XK related 8)
- ZBTB6 (zinc finger and BTB domain containing 6)
- ZKSCAN8 (zinc finger with KRAB and SCAN domains 8)
- ZNF254 (zinc finger protein 254)
- ZNF468 (zinc finger protein 468)
- ZNF76 (zinc finger protein 76)
